Organism: Mus musculus
Source: Enrichr library Drug Perturbations from GEO
Set type: genes differentially expressed after treatment with a drug or compound
Resource: http://www.ncbi.nlm.nih.gov/geo/

Up-regulated or higher (271):
2610042L04Rik, 5430421N21RIK, Ackr3, Acta2, Actg1, Adrb2, Ago2, Aifm1, Alad, Alas1, Angptl2, Atf3, Atf4, Atp1a1, Atp6v1g1, B3gnt2, Bag2, Bcat1, Bcl2l11, Bdkrb1, Bhlhe40, Btg2, Calm1, Calm2, Ccn1,
Cd164, Cdc42ep4, Cdkn1a, Cdkn1c, Cdr2, Ceacam1, Cebpa, Cebpb, Ckb, Cog6, Cox17, Cox6c, Cry2, Csf1, Csf1r-ps, Csnk1a1, Cstb, Ctnnb1, Cxxc5, D430019H16Rik, Ddit4, Ddx17, Ddx5, Dusp1, Ece1,
Eef1a1, Efnb1, Efnb3, Egr1, Elf3, Emd, Erdr1x, Errfi1, Ets2, Extl3, Ezr, F3, Fasn, Fkbp11, Fkbp4, Fos, Fpgs, Frmd6, Fth1, Gadd45a, Gadd45b, Gadd45g, Gas6, Gdf1, Gdf15,
Gem, Ggta1, Gja4, Glce, Gna13, Gpx3, Gsn, H1f10, H2-Q7, H2az1, H3f3a, H3f3b, Hba-a1, Hbb-b1, Hbb-b2, Hdgf, Herpud1, Hes1, Hif1a, Hnrnph1, Hopx, Hpcal1, Hsd17b11, Hsp90aa1, Hsp90b1,
Hspa5, Hspa8, Hspd1, Hspg2, Hsph1, Id1, Ier2, Ier3, Il17ra, Inhbb, Inpp4a, Irf1, Irf8, Isyna1, Itgb1, Ivns1abp, Jun, Kdelr1, Klf10, Klf3, Klf4, Klf9, Klhl21, Klk1b22, Krt85,
Litaf, Llgl2, Mad2l1, Mapkapk2, Marcksl1, Mark2, Mdfic, Mela, Midn, Mknk2, Morf4l1, Mprip, Mrfap1, Mt2, Mycl, Mycn, Mylk, Nab2, Ncor2, Nfkbia, Notch1, Nr4a1, Nrip1, Nrtn, Nt5dc3,
Nup50, Osbpl5, Padi1, Padi2, Pcp4l1, Pdgfrb, Pdk4, Pdxk, Perp, Pim1, Pim3, Plet1, Plk2, Plk3, Pnp, Ppp1cb, Ppp1r15a, Ppp2cb, Pptc7, Prkar1a, Prmt2ip, Prr5, Prrx2, Ptges, Pgf,
Ptma, Ptpn1, Pttg1ip, Rab20, Rab5c, Ramp3, Ranbp1, Rap1gap, Rasd1, Rassf5, Rbbp7, Rgcc, Rgs3, Rhob, Rhoc, Rhou, Zfp36, Rnf19b, Rnf208, Rpl18, Rpl3, Rpl37, Rpl37a, Rpl41, Rpl5,
Rpl6, Rpl7, Rpl7a, Rps16-ps2, Rps2, Rps24, Rps27a, Rps27rt, Rps3, Rps3a1, Rrs1, Sgk1, Sh3bp1, Slc12a4, Slc25a39, Slc2a3, Slc41a1, Slc66a3, Slc6a13, Slc6a6, Slc7a5, Smad1, Smad6, Smad7, Snrk,
Snrpe, Socs1, Socs2, Socs3, Sox18, Sox7, Sparc, Sprr1b, Spsb1, Sptbn1, Srsf2, Srsf6, Ss18, St6galnac6, Stat5a, Synpo, Tfcp2l1, Timm17a, Tinagl1, Tiparp, Tle3, Tmprss2, Tmsb4x, Tob1, Tpt1,
Traf4, Trim27, Trim47, Trio, Tsr1, Twist2, U2af1, Ubc, Ubl3, Ubtf, Unc45a, Usp2, Vegfa, Vps37b, Wnt4, Wsb1, Wsb2, Xist, Zfp36l1, Zfp36l2, Zfpm1

Down-regulated or lower (329):
Aamp, Abhd16a, Acaa2, Aco2, Actg2, Aimp1, Akirin2, Akr1a1, Akr7a5, Anapc11, Anapc5, Anp32b, Anxa2, Anxa5, Anxa6, Ap1s1, Apcdd1, Apoe, App, Arhgef25, Arl6ip1, Atox1, Atp5c1-ps, Atp5f1e, Atp5mj,
Atp6v0c, Atp6v0d1, Atp6v0e2, BC004004, Bgn, Bok, Bsg, Btf3, Btg1, Bzw2, Ca2, Calu, Capns1, Cavin1, Cavin2, Cavin3, Ccnd3, Cct4, Cd14, Cd59a, Cd99, Cdc37, Cfl1, Chd4, Chpf,
Cited2, Cltc, Cnn1, Cnpy2, Coa3, Col1a2, Col3a1, Col4a2, Col6a2, Copa, Cops6, Cox5b, Cox7c, Cpt1a, Crip1, Crtap, Csde1, Csrp2, Cst3, Ctdsp2, Ctsd, Cyb5a, Dag1, Dbndd2, Dbp,
Dcn, Dlx5, Dmpk, Dnaaf10, Dnaja1, Dnm1, Dpt, Dscaml1, Dstn, Dync1i1, Dynll1, Ech1, Echs1, Eef2, Eif3g, Eif4a2, Elob, Emp1, Emp3, Epc1, Ergic3, Erh, Esd, Fkbp1a, Flii,
Fmc1, Ftl1-ps2, Fxyd1, Fzd2, Gaa, Gabarapl1, Gas1, Glmp, Gm11353, Gm11847, Gm3724, Gm6570, Gnai2, Gnai3, Gnas, Gnb2, Gpi1, Gsk3a, Gsto1, H19, H2ac6, Hadh, Hint1, Hmgn1, Hoxa11,
Hoxb6, Dap, Id2, Ifi27, Ifitm3, Igf2, Imp3, Igfbp3, Ilk, Islr, Isoc1, Jtb, Kcnj8, Klf5, Klf6, Krt19, Lamp2, Laptm4a, Laptm4b, Ldha, Leprot, Lgals1, Lmna, Lmo4, LOC67527,
Lsp1, Lta4h, Ltbp4, Lum, Ly6c1, Ly6e, Maf1, Maged1, Maged2, Marcks, Marveld1, Mbtps1, Mdk, Mmp14, Mrpl30, Msx1, Mxd4, Myadm, Myh11, Myl12a, Myl12b, Naxe, Ndp, Ndufa2, Ndufa5,
Ndufa7, Ndufa9, Ndufb11, Ndufb2, Ndufb5, Ndufb9, Ndufs2, Ndufv1, Nfe2l2, Nfix, Npepps, Npnt, Nr1d1, Nrep, Nucb1, Nudt16l1, Nudt4, Oaz1-ps, Ovgp1, Oxct1, Park7, Pcnp, Pcp4, Penk, Per1,
Phpt1, Pkm, Plac8, Plat, Plec, Plp2, Pnrc2, Postn, Ppdpf, Ppia, Ppib, Ppp2r1a, Prkaca, Prkcsh, Prnp, Psma3, Psma6, Psmb3, Psmd1, Ptger4, Ptov1, Ptp4a2, Qars1, Rab9, Rabac1,
Rac1, Ramp1, Rela, Rgs2, Rnase4, Rnf10, Rnf145, Rnf167, Rpl10, Rpl10a, Rpl13, Rpl19, Rpl27a, Rpl27a-ps4, Rpl34, Rpl36, Rps10, Rps18-ps6, Rps19, Rps23, Rps6, Rps7, Rpsa-ps10, Rsph3b, S100a10,
S100a11, S100a6, Sat1, Scd1, Scx, Sdhc, Sec61a1, Selenoh, Serpinf1, Serping1, Serpinh1, Sesn1, Sfr1, Slc25a4, Slc3a2, Slmap, Smdt1, Smtn, Snrp1c-ps2, Snrpb, Snrpd2, Snx3, Snx6, Snx9, Sox17,
Sox4, Spats2, Ssrp1, Stub1, Sun2, Surf4, Tagln, Tagln2, Tcf12, Tgfb1i1, Tgif1, Timm17b, Tkt, Tle1, Tmem119, Tmem165, Tmem223, Tmsb10, Tnfsf12, Tnpo1, Tomm7, Tpi1, Tpm4, Tradd, Trim28,
Tuba1a, Tuba1b, Tuba1c, Tubb5, Tubb6, Txn1, Txnip, U2af2, Ubb, Ube2l3, Ugdh, Uqcr11, Uqcrb, Uqcrc1, Uqcrh, Uqcrq, Vps28, Wbp1, Wdr6, Wfdc2, Wls, Xpr1, Ybx1, Ypel3, Ywhag,
Ywhaz, Zfp644, Zfp703, Znrd2

Gene set: estradiol 5757 mouse GSE2195 sample 3619
Study: GSE2195
